Organism: Homo sapiens
Source: Enrichr library LINCS L1000 Chem Pert
Set type: genes differentially expressed after treatment with a drug or compound
Resource: https://clue.io/

Up-regulated or higher (137):
IFT122, ZC3H7B, EPS8L2, TANK, KLHL21, HOXB8, DHRS7, SLC27A3, SIRT3, AKR1B1, CCDC144A, HERC6, CTBP2, CDH3, GHR, PLCE1, COLGALT2, GSG1, CDC25B, ATF4, AKT1, RNASET2, CROCC, HLA-DRA, NKAPD1,
APC, ITGAV, DCAF11, CDKN2D, PPP1R7, BCLAF1, SORBS3, FLJ42627, CCDC59, APC2, CYP4A11, CPD, RAD51C, EZH2, UTP14A, ARHGAP22, KCNJ12, UBQLN2, BIRC2, KIR2DS5, ATP2C1, HDC, CDC40, DCAF10, ADH1B,
CCR9, EXOSC9, FBXL12, CEP76, CUL4B, ITGB3BP, MCM3, ADH5, KIF2C, AP3D1, GPATCH1, FOXG1, RAP1GAP, MPC2, CD44, ARHGEF3, PAX4, ABCC6, LIMS1, XPNPEP2, CRYGB, STIMATE, HLF, GTF2H3, ALDOB,
ERAL1, ABCA4, CD300A, PRCP, ARHGAP19, ADCY2, NOSIP, TBXA2R, CCL25, CTTN, RFX5, FCGR3B, TRIM13, CRADD, DYNLT1, ACAT2, PPIL2, ATXN10, ATP11A, PSMB8, ATP1A1, EIF3M, AASS, CD4, NOS3,
PPP1R17, CUL5, PLS1, CALU, C19orf53, CD3E, COPZ2, APOO, TLCD3A, GADD45B, ECH1, ASIC2, IL6ST, COL4A1, CEP131, UGT8, APOE, CKB, ERBB2, CAMTA1, TCP11L1, GRN, HOMER2, ANXA4, CYP2A7,
DHPS, JPT2, DGCR11, BRAP, CENPS, C11orf71, RHOV, FAIM, ACVR1, CYLD, SFN, BACE1

Down-regulated or lower (90):
AAGAB, ADCY9, ADRA1A, AFF1, AHCYL2, AJAP1, AKT3, AKTIP, ALDH3A1, ANKRD2, AOX1, AP1M2, API5, APMAP, APRT, ARHGAP28, ARID3B, ATP6V0A1, ATRX, ATXN1, AURKA, BAX, BNC2, CAPNS1, CCDC40,
CDC14B, CDC42, CEP135, CHIC2, CMAS, COPS7B, COPS8, COPZ1, COX7A2, COX7B, CPNE6, CRB1, CTRB2, EID1, ENPP1, EPB41L1, FERMT2, FKBP4, GAL, GJD2, GRIN1, GRM4, HLA-DRA, HMBS, IL16,
IL17RC, INHBE, ITIH4, KCNF1, KRT31, L1CAM, LMX1B, LOC100507009, MELK, NPY4R, NRG1, NUDT21, ODR4, OPRM1, OXCT1, P4HA2, PCM1, PGRMC1, PHC1, PPP2R5D, PRL, PRR14, PTPRC, PVALB, PVR,
SEC61A2, SLC25A16, SNTB2, TAX1BP1, TBC1D16, VIPAS39, XBP1, ZNF783, ZNF79, ZNF862, ZNHIT2, ZNHIT6, ZSCAN18, ZSCAN2, ZWILCH

Gene set: CPC008 HCC515 6H-vu0418939-2-10.0
